# 9hr terbinafine

Organism: Rattus norvegicus
Source: Enrichr library TG GATES 2020
Set type: genes differentially expressed in rat or human cells and tissues after a compound
Resource: https://toxico.nibiohn.go.jp/english/

Genes (106):
Acot2 Acot3 Acot4 Ahctf1 Aig1 Aldh1a7 Angptl4 Arhgef3 Bhlhe40 Birc2 Cadm1 Camkk2 Cant1 Cav2 Cbll1 Ccnd1 Cdk14 Cela1 Cirbp Cited2 Colq Cpt2 Crat Cryz Cyfip2
Cyp1a1 Cyp1a2 Cyp4a1 Cyp4a3 Dcn Ddx60 Dtx3l Duoxa1 Ech1 Eci1 Elovl6 Fam89a Fxyd1 Gadd45b Hamp Hsdl2 Id2 Id4 Ifi44 Il1r1 Il7r Inhba Irf6 IRGM1 LOC102546420
Maff Mapkapk3 Mcrip2 Me1 Mgam Mgll Mid1ip1 Mpeg1 Ms4a6a Mx2 Myc Nap1l3 Nceh1 Ndst1 Nqo1 Nr1i3 Nup98 Osbpl11 Parp9 Pdk4 Pex11a Pmepa1 Ppcs Ppm1k Ppp1r3b
Prim1 Rab30 Resf1 Rfx7 Rtn4ip1 Rtp3 S1pr1 Sephs2 Sesn1 Sgk1 Slc1a4 Slc22a5 Slc25a42 Slc9a9 Slfn5 Smad7 Spink1 Stk24 Tap1 Tfrc Thrsp Tomt TRIM34B Trim5 Tsku
Txnrd1 Usp18 Vnn1 Wipi1 Xiap Zfp68
